# BRD-K20152659_DIHOMO-GAMMA-LINOLENIC ACID_VCAP_24.0_h_10.0_um

Organism: Homo sapiens
Source: Harmonizome dataset LINCS L1000 CMAP Signatures of Differentially Expressed Genes for Small Molecules
Set type: small molecule perturbation
Association: gene-small molecule associations by differential expression of gene following small molecule perturbation
Measurement: gene expression by L1000 assay

Increased expression (8):
1060P11.3 CYP1B1 DYNLT3 FAM171A1 KRT15 LYN PHLDA2 SAT1

Decreased expression (17):
- CA12 (carbonic anhydrase 12)
- CADM1 (cell adhesion molecule 1)
- CALB1 (calbindin 1)
- CFH (complement factor H)
- COL3A1 (collagen type III alpha 1 chain)
- DPYSL2 (dihydropyrimidinase like 2)
- EIF1AY (eukaryotic translation initiation factor 1A Y-linked)
- FABP5 (fatty acid binding protein 5)
- FST (follistatin)
- HPGD (15-hydroxyprostaglandin dehydrogenase)
- HSD17B2 (hydroxysteroid 17-beta dehydrogenase 2)
- IL1B (interleukin 1 beta)
- PWP1 (PWP1 homolog, endonuclein)
- PXDN (peroxidasin)
- S100A10 (S100 calcium binding protein A10)
- SPINK1 (serine peptidase inhibitor Kazal type 1)
- THY1 (Thy-1 cell surface antigen)
